Organism: Homo sapiens
Source: Enrichr library LINCS L1000 Chem Pert
Set type: genes differentially expressed after treatment with a drug or compound
Resource: https://clue.io/

Up-regulated or higher (93):
ACSF2 APEH APOA1 ARHGAP28 ARHGEF10 ASAP2 ATG3 AZGP1P1 BIN3 BMP15 BRF2 CACNA1D CACNG4 CACNG5 CD84 CEP68 CIZ1 CLCNKB CLN8 CLTB CLU COCH COL4A3 CRHR2 DEFB1
DR1 DTNA EIF4E ENSA EPB41L1 FGA FOXM1 GNAI3 GRK6 HAVCR1 HIC2 HTATSF1 HTR3A IL16 IL17RB IL22RA1 INPP5B ITIH3 KBTBD11 KDM4A KLHL35 KNL1 KRT16 L1CAM MFNG
MIA2 MMP1 MOCS2 MTF2 MUC3A NEMP1 NOL7 NPR2 NPY4R NR3C1 NRXN3 OTOF P2RY2 PATJ PLSCR2 PLXDC1 PMPCB PPFIBP2 PPP6R1 PRLR PRMT2 RABGAP1 RENBP RNASEH2A RTN3
SEC63 SERPINA6 SLC22A1 SLC29A1 SLC30A10 SMYD3 SRC TAF7L TCOF1 TERF1 TMEM144 TPI1 TRAP1 ULK2 UTP25 WASHC3 ZNF83 ZRSR2

Down-regulated or lower (127):
- LAMA3 (laminin subunit alpha 3)
- EHMT1 (euchromatic histone lysine methyltransferase 1)
- TMEM132A (transmembrane protein 132A)
- CASP3 (caspase 3)
- MAPKBP1 (mitogen-activated protein kinase binding protein 1)
- TAF4 (TATA-box binding protein associated factor 4)
- ALDOAP2 (ALDOA pseudogene 2)
- CREB3L1 (cAMP responsive element binding protein 3 like 1)
- DNAJC4 (DnaJ heat shock protein family (Hsp40) member C4)
- AVIL (advillin)
- CCL18 (C-C motif chemokine ligand 18)
- GRHPR (glyoxylate and hydroxypyruvate reductase)
- AKR1C1 (aldo-keto reductase family 1 member C1)
- CERS4 (ceramide synthase 4)
- ZNF586 (zinc finger protein 586)
- DPP4 (dipeptidyl peptidase 4)
- BMAL1 (basic helix-loop-helix ARNT like 1)
- TPD52L2 (TPD52 like 2)
- HDGFL3 (HDGF like 3)
- TOMM70 (translocase of outer mitochondrial membrane 70)
- BTBD3 (BTB domain containing 3)
- CTNNA1 (catenin alpha 1)
- DLG3 (discs large MAGUK scaffold protein 3)
- GSTZ1 (glutathione S-transferase zeta 1)
- EXTL1 (exostosin like glycosyltransferase 1)
- ALX3 (ALX homeobox 3)
- ACTG1 (actin gamma 1)
- ADSS2 (adenylosuccinate synthase 2)
- TIMM17B (translocase of inner mitochondrial membrane 17B)
- HGFAC (HGF activator)
- CALCOCO1 (calcium binding and coiled-coil domain 1)
- CCHCR1 (coiled-coil alpha-helical rod protein 1)
- FAM222B (family with sequence similarity 222 member B)
- BRCA1 (BRCA1 DNA repair associated)
- MNAT1 (MNAT1 component of CDK activating kinase)
- HLTF (helicase like transcription factor)
- FBLN5 (fibulin 5)
- BACE2 (beta-secretase 2)
- ABCC6 (ATP binding cassette subfamily C member 6)
- OXA1L (OXA1L mitochondrial inner membrane insertase)
- CDC25A (cell division cycle 25A)
- ADGRB1 (adhesion G protein-coupled receptor B1)
- RSRP1 (arginine and serine rich protein 1)
- HMG20B (high mobility group 20B)
- DNAJC12 (DnaJ heat shock protein family (Hsp40) member C12)
- CACNB1 (calcium voltage-gated channel auxiliary subunit beta 1)
- ATP6V0E1 (ATPase H+ transporting V0 subunit e1)
- AASDHPPT (aminoadipate-semialdehyde dehydrogenase-phosphopantetheinyl transferase)
- IFNA2 (interferon alpha 2)
- AQP1 (aquaporin 1 (Colton blood group))
- B4GALT1 (beta-1,4-galactosyltransferase 1)
- USP1 (ubiquitin specific peptidase 1)
- BECN1 (beclin 1)
- ATP2A3 (ATPase sarcoplasmic/endoplasmic reticulum Ca2+ transporting 3)
- NPRL2 (NPR2 like, GATOR1 complex subunit)
- CCDC81 (coiled-coil domain containing 81)
- GALNT3 (polypeptide N-acetylgalactosaminyltransferase 3)
- RBM15B (RNA binding motif protein 15B)
- CCL5 (C-C motif chemokine ligand 5)
- ABCF3 (ATP binding cassette subfamily F member 3)
- DPYD (dihydropyrimidine dehydrogenase)
- RAP1GAP (RAP1 GTPase activating protein)
- FBXW10B (F-box and WD repeat domain containing 10B)
- PLA2G4A (phospholipase A2 group IVA)
- RNH1 (ribonuclease/angiogenin inhibitor 1)
- PIN1 (peptidylprolyl cis/trans isomerase, NIMA-interacting 1)
- JADE2 (jade family PHD finger 2)
- FGFR2 (fibroblast growth factor receptor 2)
- APOE (apolipoprotein E)
- LSR (lipolysis stimulated lipoprotein receptor)
- CYP4A11 (cytochrome P450 family 4 subfamily A member 11)
- RAI14 (retinoic acid induced 14)
- EIF1 (eukaryotic translation initiation factor 1)
- GALNT1 (polypeptide N-acetylgalactosaminyltransferase 1)
- C2 (complement C2)
- INPP1 (inositol polyphosphate-1-phosphatase)
- VAV3 (vav guanine nucleotide exchange factor 3)
- ANXA11 (annexin A11)
- CEP83 (centrosomal protein 83)
- FPR2 (formyl peptide receptor 2)
- CADM4 (cell adhesion molecule 4)
- FOS (Fos proto-oncogene, AP-1 transcription factor subunit)
- ATG9A (autophagy related 9A)
- TCERG1 (transcription elongation regulator 1)
- DBP (D-box binding PAR bZIP transcription factor)
- ADAMTS9 (ADAM metallopeptidase with thrombospondin type 1 motif 9)
- RBM6 (RNA binding motif protein 6)
- DPT (dermatopontin)
- LINC00588 (long independently transcribed non-coding RNA 588)
- EDA (ectodysplasin A)
- BMP7 (bone morphogenetic protein 7)
- FEV (FEV transcription factor, ETS family member)
- SINHCAF (SIN3-HDAC complex associated factor)
- MAPKAPK5 (MAPK activated protein kinase 5)
- TSPAN4 (tetraspanin 4)
- LIN7A (lin-7 cell polarity scaffold A)
- KLF3-AS1 (KLF3 antisense RNA 1)
- CDK2 (cyclin dependent kinase 2)
- GATA3 (GATA binding protein 3)
- DDT (D-dopachrome tautomerase)
- EPHB3 (EPH receptor B3)
- HIKESHI (heat shock protein nuclear import factor hikeshi)
- FAM13A (family with sequence similarity 13 member A)
- UBE2J1 (ubiquitin conjugating enzyme E2 J1)
- HNRNPH2 (heterogeneous nuclear ribonucleoprotein H2)
- BSPRY (B-box and SPRY domain containing)
- ARFGEF1 (ARF guanine nucleotide exchange factor 1)
- RFC2 (replication factor C subunit 2)
- ADRB2 (adrenoceptor beta 2)
- SKIC2 (SKI2 subunit of superkiller complex)
- EFCAB14 (EF-hand calcium binding domain 14)
- CLCN7 (Cl-/H+ antiporter 7)
- CHRNG (cholinergic receptor nicotinic gamma subunit)
- BAMBI (BMP and activin membrane bound inhibitor)
- HS2ST1 (heparan sulfate 2-O-sulfotransferase 1)
- ASPM (assembly factor for spindle microtubules)
- ATP2C1 (ATPase secretory pathway Ca2+ transporting 1)
- CD163 (CD163 molecule)
- HMBS (hydroxymethylbilane synthase)
- LAMB4 (laminin subunit beta 4)
- COBLL1 (cordon-bleu WH2 repeat protein like 1)
- HADHB (hydroxyacyl-CoA dehydrogenase trifunctional multienzyme complex subunit beta)
- CREBZF (CREB/ATF bZIP transcription factor)
- ATP2B2 (ATPase plasma membrane Ca2+ transporting 2)
- HLF (HLF transcription factor, PAR bZIP family member)
- ADSL (adenylosuccinate lyase)
- CCDC106 (coiled-coil domain containing 106)

Gene set: CPC006 NCIH508 6H-imodium-10.0
